Gene set: BRD-K99146421_-666_HEPG2_6.0_h_10.0_um
Species: Homo sapiens
Database: Harmonizome dataset LINCS L1000 CMAP Signatures of Differentially Expressed Genes for Small Molecules
Set type: small molecule perturbation
Association: gene-small molecule associations by differential expression of gene following small molecule perturbation
Measurement: gene expression by L1000 assay

Increased expression (36):
- GJA1 (gap junction protein alpha 1)
- ID4 (inhibitor of DNA binding 4)
- MPPED2 (metallophosphoesterase domain containing 2)
- BCHE (butyrylcholinesterase)
- TSPAN7 (tetraspanin 7)
- KYNU (kynureninase)
- HPGD (15-hydroxyprostaglandin dehydrogenase)
- SERPINE1 (serpin family E member 1)
- UGP2 (UDP-glucose pyrophosphorylase 2)
- ID3 (inhibitor of DNA binding 3)
- CCNA1 (cyclin A1)
- MT1X (metallothionein 1X)
- CYTH1 (cytohesin 1)
- ID1 (inhibitor of DNA binding 1)
- TPST2 (tyrosylprotein sulfotransferase 2)
- SERINC5 (serine incorporator 5)
- GNMT (glycine N-methyltransferase)
- ABHD4 (abhydrolase domain containing 4, N-acyl phospholipase B)
- HBB (hemoglobin subunit beta)
- MATN2 (matrilin 2)
- 1060P11.3
- CCN1 (cellular communication network factor 1)
- CXCL8 (C-X-C motif chemokine ligand 8)
- IGF1 (insulin like growth factor 1)
- RPS5 (ribosomal protein S5)
- EIF5 (eukaryotic translation initiation factor 5)
- ITM2A (integral membrane protein 2A)
- COL11A1 (collagen type XI alpha 1 chain)
- RND3 (Rho family GTPase 3)
- PAN2 (poly(A) specific ribonuclease subunit PAN2)
- CSGALNACT1 (chondroitin sulfate N-acetylgalactosaminyltransferase 1)
- BAG3 (BAG cochaperone 3)
- ADD3 (adducin 3)
- GRIA2 (glutamate ionotropic receptor AMPA type subunit 2)
- CLC (Charcot-Leyden crystal galectin)
- TSKU (tsukushi, small leucine rich proteoglycan)

Decreased expression (19):
WFDC1 PKM ITGA6 PDZK1 TGFBR2 TOX3 LPL ACE2 SPOCK1 APOD LTF FMO2 S100A7 TSPAN8 GDPD5 CD24 DKK1 EIF2S3 LAPTM4B
